# CRCGN017_MCF10A.TP53.M_24H:J05

Organism: Homo sapiens
Source: Harmonizome dataset Carcinogenome Chemical Perturbation Carcinogenicity Signatures
Set type: small molecule perturbation
Association: gene-small molecule perturbation associations by differential expression of gene following small molecule perturbation
Measurement: gene expression by L1000 assay

4-nitro-o-phenylenediamine 33.27 um perturbation at 24 h in MCF10A.TP53.M (Carcinogenome)

Increased expression (59):
- HMOX1 (heme oxygenase 1)
- TXNRD1 (thioredoxin reductase 1)
- NUCB2 (nucleobindin 2)
- BDH1 (3-hydroxybutyrate dehydrogenase 1)
- ABHD4 (abhydrolase domain containing 4, N-acyl phospholipase B)
- UGDH (UDP-glucose 6-dehydrogenase)
- SQSTM1 (sequestosome 1)
- OXSR1 (oxidative stress responsive kinase 1)
- GLRX (glutaredoxin)
- TALDO1 (transaldolase 1)
- NQO1 (NAD(P)H quinone dehydrogenase 1)
- TRIM16 (tripartite motif containing 16)
- HBA1 (hemoglobin subunit alpha 1)
- AKR1C3 (aldo-keto reductase family 1 member C3)
- SPAG4 (sperm associated antigen 4)
- MUC1 (mucin 1, cell surface associated)
- HSPB1 (heat shock protein family B (small) member 1)
- MLLT11 (MLLT11 transcription factor 7 cofactor)
- SYNE2 (spectrin repeat containing nuclear envelope protein 2)
- LRP10 (LDL receptor related protein 10)
- CAPN1 (calpain 1)
- CTSL (cathepsin L)
- ACAA1 (acetyl-CoA acyltransferase 1)
- UCHL1 (ubiquitin C-terminal hydrolase L1)
- DENND2D (DENN domain containing 2D)
- FOXO4 (forkhead box O4)
- CNRIP1 (cannabinoid receptor interacting protein 1)
- ATP1B1 (ATPase Na+/K+ transporting subunit beta 1)
- TSKU (tsukushi, small leucine rich proteoglycan)
- ANO10 (anoctamin 10)
- AKTIP (AKT interacting protein)
- IL32 (interleukin 32)
- GCLM (glutamate-cysteine ligase modifier subunit)
- MINDY1 (MINDY lysine 48 deubiquitinase 1)
- DHRS7 (dehydrogenase/reductase 7)
- CASP7 (caspase 7)
- CHMP1B (charged multivesicular body protein 1B)
- ASL (argininosuccinate lyase)
- GSR (glutathione-disulfide reductase)
- HDGFL3 (HDGF like 3)
- HADHB (hydroxyacyl-CoA dehydrogenase trifunctional multienzyme complex subunit beta)
- CYP4F3 (cytochrome P450 family 4 subfamily F member 3)
- GFPT1 (glutamine--fructose-6-phosphate transaminase 1)
- UGT1A10 (UDP glucuronosyltransferase family 1 member A10)
- SPAG7 (sperm associated antigen 7)
- ALDH3A1 (aldehyde dehydrogenase 3 family member A1)
- ERMP1 (endoplasmic reticulum metallopeptidase 1)
- PIGP (phosphatidylinositol glycan anchor biosynthesis class P)
- GFOD1 (Gfo/Idh/MocA-like oxidoreductase domain containing 1)
- RNF103 (ring finger protein 103)
- PLEKHB1 (pleckstrin homology domain containing B1)
- SCYL3 (SCY1 like pseudokinase 3)
- MSRB1 (methionine sulfoxide reductase B1)
- SULT1A2 (sulfotransferase family 1A member 2)
- UBE4A (ubiquitination factor E4A)
- IFI30 (IFI30 lysosomal thiol reductase)
- OSBPL9 (oxysterol binding protein like 9)
- HCAR3 (hydroxycarboxylic acid receptor 3)
- VDAC2 (voltage dependent anion channel 2)

Decreased expression (40):
- THAP11 (THAP domain containing 11)
- HEATR1 (HEAT repeat containing 1)
- GRWD1 (glutamate rich WD repeat containing 1)
- ITGAE (integrin subunit alpha E)
- NUSAP1 (nucleolar and spindle associated protein 1)
- CRYZ (crystallin zeta)
- CDC45 (cell division cycle 45)
- CD44 (CD44 molecule (IN blood group))
- RNF167 (ring finger protein 167)
- CIAPIN1 (cytokine induced apoptosis inhibitor 1)
- COG2 (component of oligomeric golgi complex 2)
- POLE2 (DNA polymerase epsilon 2, accessory subunit)
- POLR1G (RNA polymerase I subunit G)
- DNMT1 (DNA methyltransferase 1)
- URB2 (URB2 ribosome biogenesis homolog)
- CDCA4 (cell division cycle associated 4)
- MSMO1 (methylsterol monooxygenase 1)
- IGFBP7 (insulin like growth factor binding protein 7)
- FANCC (FA complementation group C)
- NCAPH (non-SMC condensin I complex subunit H)
- CDC25A (cell division cycle 25A)
- MCM3 (minichromosome maintenance complex component 3)
- GMNN (geminin DNA replication inhibitor)
- P2RX5 (purinergic receptor P2X 5)
- EXO1 (exonuclease 1)
- CDC7 (cell division cycle 7)
- PPY (pancreatic polypeptide)
- STEAP1B (STEAP family member 1B)
- MTERF3 (mitochondrial transcription termination factor 3)
- PAEP (progestagen associated endometrial protein)
- SPRY4 (sprouty RTK signaling antagonist 4)
- NUP85 (nucleoporin 85)
- GINS3 (GINS complex subunit 3)
- TEDC2 (tubulin epsilon and delta complex 2)
- MCM6 (minichromosome maintenance complex component 6)
- STXBP2 (syntaxin binding protein 2)
- MRGBP (MRG domain binding protein)
- PPP2R3C (protein phosphatase 2 regulatory subunit B''gamma)
- NLE1 (notchless homolog 1)
- MOK (MOK protein kinase)
